Organism: Homo sapiens
Source: Enrichr library LINCS L1000 Chem Pert
Set type: genes differentially expressed after treatment with a drug or compound
Resource: https://clue.io/

Up-regulated or higher (10):
ADH5, ATF1, ATXN2L, CCND1, CLN8, COLGALT2, EPS8L2, GNL3L, HNRNPH3, TBC1D1

Down-regulated or lower (10):
ALDH4A1, ARPP19, ATP6V0A1, CCL18, DHRS2, ECPAS, KIAA0319L, PPID, PTPN13, STAT5B

Gene list: CPC003 PC3 24H-sb 415286-10.0
